Organism: Homo sapiens
Source: Enrichr library LINCS L1000 Chem Pert
Set type: genes differentially expressed after treatment with a drug or compound
Resource: https://clue.io/

Up-regulated or higher (18):
- ADRA1A (adrenoceptor alpha 1A)
- ATF1 (activating transcription factor 1)
- ATP7A (ATPase copper transporting alpha)
- BAHCC1 (BAH domain and coiled-coil containing 1)
- C6orf62 (chromosome 6 open reading frame 62)
- CARHSP1 (calcium regulated heat stable protein 1)
- CDC14A (cell division cycle 14A)
- CHRNA2 (cholinergic receptor nicotinic alpha 2 subunit)
- EPS15 (epidermal growth factor receptor pathway substrate 15)
- EPS8 (EGFR pathway substrate 8, signaling adaptor)
- HNRNPH3 (heterogeneous nuclear ribonucleoprotein H3)
- HOMER2 (homer scaffold protein 2)
- IL16 (interleukin 16)
- KIRREL1 (kirre like nephrin family adhesion molecule 1)
- KLHL20 (kelch like family member 20)
- NPBWR2 (neuropeptides B and W receptor 2)
- PMP22 (peripheral myelin protein 22)
- TCF12 (transcription factor 12)

Down-regulated or lower (17):
- ABCA5 (ATP binding cassette subfamily A member 5)
- ATXN7L1 (ataxin 7 like 1)
- AURKA (aurora kinase A)
- COL8A1 (collagen type VIII alpha 1 chain)
- COPS8 (COP9 signalosome subunit 8)
- DHRS2 (dehydrogenase/reductase 2)
- DNAJC4 (DnaJ heat shock protein family (Hsp40) member C4)
- EPHB3 (EPH receptor B3)
- HFE (homeostatic iron regulator)
- HHEX (hematopoietically expressed homeobox)
- NHLRC2 (NHL repeat containing 2)
- PRB1 (proline rich protein BstNI subfamily 1)
- PSMC6 (proteasome 26S subunit, ATPase 6)
- RSRP1 (arginine and serine rich protein 1)
- ZNF821 (zinc finger protein 821)
- ZNF83 (zinc finger protein 83)
- ZNF862 (zinc finger protein 862)

Gene list: CPC004 PC3 6H-gw 7647-10.0
